Organism: Homo sapiens
Source: Enrichr library RummaGEO DrugPerturbations 2025 (part 1 of 2)
Set type: genes differentially expressed after treatment with a drug or compound
Resource: https://rummageo.com/

Up-regulated or higher (1601):
TTC38, TYW5, DAGLB, UTP14A, ARRDC2, TRA2A, THEM4, PCOLCE2, IFT38, KRT7, TUFT1, CXorf38, BMERB1, GALNT15, CHI3L2, CBARP, ARHGEF25, NPAT, TBC1D3L, U2AF1, HOXC11, YY1AP1, IDE, AEBP2, HEBP2,
NFRKB, VCAN, DESI2, ITPR2, CUEDC1, NOL8, SLFN11, ABCA3, RASSF8, ACACA, WNT10B, CARS1, SESN2, DSCAM, CSTPP1, DST, GGT1, GPT2, GLIS2, DHX29, TTC7A, BBS2, TNFRSF1B, ANKRD13B, PARL,
RASA3, TCF7L2, SPEG, PHF20, KATNAL2, AGRN, RASA4, TXNDC5, TARBP2, RPS6KB1, TENM3, MINDY4, EDEM2, RPL15, SLC25A10, RSKR, APP, LRRC15, TARBP1, BEND6, YTHDC2, EFHC1, CDC42EP4, RRBP1, BRD1,
CNPY3, KAT6B, CEP250, AQR, STK32B, NR1D2, ANAPC1, RCC1L, COPS7A, SLC19A1, RPS9, METTL25B, ATN1, KCNMA1, TMEM209, GSAP, TBC1D5, WDR73, DUSP16, PRPF40B, LEMD2, SRSF8, DAZAP1, NUP160, UBE2H,
PIGO, ATRIP, PEX16, CUBN, CYTH3, SLC20A1, BLTP3A, PORCN, FKBP10, NBPF26, HLA-DRA, GBE1, MAML2, DENND3, PLXND1, AKAP13, CTDSP2, CDH15, ING4, HMGXB3, CXXC5, POLR3A, RARS2, FAN1, NF1,
FERMT3, PPP1R35, UBE4B, XBP1, RPS10, CMTM3, LAMB1, ZNF212, POLDIP3, KHDRBS3, KAZALD1, ITGA3, NAV1, ZNF260, MRPL13, PDE1C, STT3A, PYROXD2, EEF1AKMT4, CELSR3, PPIP5K1, DNAAF9, SDCCAG8, TOP3B, ANKS6,
GRB10, MYO18A, PACSIN3, EGFR, DKK3, TLN2, COL12A1, EIF2S2, NFATC4, BCL2L13, RBKS, URB1, CUL9, PPP1R11, ERBB3, PHB2, DNAJC25, NUP153, CFAP263, SDC2, GABARAPL1, TRRAP, TRIOBP, ERMAP, METTL22,
RCAN1, CNKSR3, PLEKHN1, S100A2, TWNK, P3H4, CSF1, SETD7, SLC39A14, MANSC1, SLC14A1, SACK1G, BRF2, NUB1, DDR2, TSEN2, MRPS6, CHST3, ABLIM3, TCOF1, RBM14-RBM4, NBPF8, HLA-B, ZNF185, VPS51,
PRPF3, CLASRP, ZNF391, MXRA8, SLC35F2, TNFRSF1A, FAM3B, NAA35, HMBS, CMTM7, GNB3, RPL14, PRKDC, KHDC4, SND1, LAMA2, DDX47, NOP56, ZNFX1, POLM, FGF13, ARFGAP2, ALKBH3, SMC1B, CBX6,
KAT14, UACA, FBXO10, MGP, AP3S2, ZFP41, RAB31, ARHGEF2, STK16, HUS1, AGAP4, ARHGEF4, UBR5, LIAS, PHLDA3, MYG1, NOTCH2NLB, MED17, POLR2H, IGSF9B, CEP164, G6PC3, SPATA17, TXNDC11, GRIK5,
VEGFC, PABPC1, MARS1, ARSI, LRRK1, LURAP1L, DDX19B, DCAF1, AOPEP, MKLN1, PPIF, SKIC3, SLC2A11, SMC5, CEP290, DTX3, DKC1, RRP12, AHRR, SDC1, DGLUCY, EPDR1, ZC3H7A, GTF2I, MICU3,
GLIS3, EIF3M, TYW1B, ATP9A, NUP88, GTPBP1, SERTAD4, POLGARF, CYGB, RITA1, NPIPB3, INTS8, KIF7, RNF24, FASTKD4, CEP83, SMPD2, HIRA, RWDD2B, S100A4, RPL3, SOX12, SMG1, SCMH1, NOL6,
ASCC2, DPH2, DRC4, NAPB, SNRNP48, CHKB, SPECC1L, WDR27, FN1, HDGF, HLA-DMA, NAAA, TOP6BL, NCAPD2, PRELID3A, CALD1, BRD9, SIGMAR1, PNPO, MCCC2, ZDHHC4, CENPM, APOL6, PRKAB1, ZNF385A,
BAG2, WWC3, ST3GAL4, AMIGO2, BUD31, STING1, LPAR3, GPR75, USP25, ADGRL1, ANKRD16, AMMECR1, DLX5, LNX1, MTMR11, SCARF2, NEMF, PTCD2, ATP13A1, TCTN1, SLC43A1, LPP, RFX5, CSRNP1, MEX3A,
CDK14, MAN2C1, RIN1, SLC17A9, NPIPB11, COX18, SETD4, CD96, ZNF783, ASIC1, HMGB2, SLC9A8, PEX5, HOXB6, NAA25, NEXN, BDP1, P2RX5, COL8A1, DCBLD1, SRRM3, SERPINA2, AGAP5, CDC42EP1, RFT1,
RPL8, ABCB4, RCN3, SZT2, HLA-DPA1, AVL9, PDGFRB, ABHD16A, ADSL, CUX1, TRA2B, PTGFR, LRATD2, NIPSNAP1, PWP2, SEC14L2, TCTA, SECISBP2, GPHRA, SLC25A43, TTC17, SMAD7, CLHC1, PEX7, MICA,
DNMT3A, TRIT1, SMARCC1, WHR1, ADAMTS13, POFUT1, PTPRH, OCIAD2, NOP53, CAMKK1, TMEM59L, DNAJC7, GSTM1, DIRAS1, VEGFA, AKAP17A, REXO4, ITPA, ZKSCAN5, USP4, NBEAL2, CFAP44, THUMPD2, AMOTL2, HYOU1,
PRRC2B, HLA-E, SLC7A6OS, ABHD14B, PLPP4, SLC26A2, RGS14, NKTR, CEP192, TBC1D15, RAD52, PPP1R21, TRMT61A, DUSP12, BORCS5, SYNGAP1, PARP6, ZNF638, PAK1IP1, KANSL2, IGBP1, PTBP2, WWP2, MAFK, STN1,
SIAE, KMT2A, LUC7L, LGR4, RSRC2, TAPBPL, SARS1, FAM193A, ECSIT, C12orf57, FLNB, TAB1, NBPF19, MYO19, HCN2, CSPP1, SMOC1, NBPF10, PLTP, TMEM154, LOXL4, MCAM, SNX13, MICAL3, SCD,
UCP2, ZNF740, BRD2, METTL2B, KCNN4, SLC29A2, VAMP5, VWA8, TRIM4, NIPAL2, RGS3, TTLL12, FUOM, XYLB, NELFCD, JADE2, SELENOO, SFRP1, SOD3, RNF44, LPCAT3, RANBP17, AADAT, PMS2, SLC37A3,
SERPINB6, CCDC57, RPL7, KRT18, ARHGAP29, VPS39, LARP6, XPO4, SF3B3, ZCWPW1, NOL4L, ZNF496, AHCY, LIF, ALDH1A3, PCNX2, CUL7, PPOX, ANKHD1-EIF4EBP3, AKAP9, DCAKD, HDAC10, ARHGAP32, PRPF39, LGALS12,
SLC38A2, DPYSL2, SREBF2, TRMU, ENOSF1, AARSD1, LMNA, MYH9, CES2, C4A, BMP6, GARS1, NXF1, GPATCH8, TBX18, ERAP2, AKR1A1, NPIPB15, MT1E, TMEM62, SRGAP2, SMAD3, MX2, RALGPS2, SPATA13,
GAPDH, NCBP1, PPFIBP1, AGPAT3, EPS8L2, CGREF1, MYOF, KYNU, EPOP, ATF3, COX19, SRXN1, FAM120A, CEP95, LRRC75B, ZC3H6, NPAS2, PLA2G6, POLR1B, ADAMTSL4, SLC16A9, EAPP, LOC102724560, EEF1G, PANK2,
MBTD1, LINGO2, XPO5, HDAC5, FTSJ1, PTPRF, ICE1, JMY, RNF215, MID1IP1, WASHC1, MSTO1, SLC25A37, PIGT, HDAC9, PPP1R12B, HSD17B8, ELOVL5, GNAS, RAD54B, CCDC138, ZNF618, RXRB, PRKCA, TGM2,
TAPBP, CLMP, ARHGAP26, USP24, NQO2, DCUN1D5, SLC1A3, SRPK1, ACTR3B, YBX3, MAGOHB, DNAH9, ZNF384, B4GALNT4, RMND1, MIA3, ROS1, WDR35, ADAM17, NUP205, DENND5A, FOXO3B, ALG3, PHF3, TKT,
SINHCAF, USP15, TXNRD3, HOXB9, SLC12A8, COLEC10, PCDH1, DCP1B, POLR1E, ETFB, DDX56, ANKRD23, TEAD4, FRMD8, GPCPD1, PTK2B, TRPV2, NHERF2, LDLR, DLAT, ANP32B, AFG2B, UBAC2, WDR83, PLOD3,
REXO5, TGFB1, GLMN, DIP2A, PLXNA3, SEPTIN5, IFT140, GATA6, RPS19BP1, EML2, PIBF1, MYORG, HSCB, PABPC4, SRSF6, MICAL2, RAD50, EXOC2, LMBR1, HNRNPLL, BFSP1, KIF13B, ABRAXAS1, NUDCD3, FSTL3,
DYNC2H1, SYNJ2, CWF19L2, KIAA1671, ZMIZ2, KSR1, SQSTM1, NALF1, CWC15, BPHL, IARS1, FUBP1, ATXN2, PHF1, ZFYVE27, ADAMTS16, MLLT11, LDHB, TGFA, TBCE, L3HYPDH, RBM39, UBAP2, TFB1M, CPT1B,
BICD1, CRYBG1, P2RX6, ITCH, TRIP6, CYB5R2, CCDC91, SRSF7, PPP2R2A, MEPCE, DVL1, VPS13B, KIZ, MYLK, SH2D4A, SCARA3, DLGAP3, ECPAS, IGF2BP2, FNTA, RPL10A, PDLIM3, CCZ1B, KDM5A, CIITA,
ECE1, EHMT2, MYC, DIXDC1, CARD10, KRT80, PANX2, FOXK1, CDK5RAP2, UIMC1, EIF4B, PAQR5, PCK2, EPS8, SLC9B2, CLEC2D, EWSR1, IQCB1, IFT74, NFX1, NBPF11, LRRC37A3, ETV4, CFAP418, FAM171A1,
ZFR, HIBADH, IVD, ERRFI1, TUBG2, SEMA3B, DOCK5, RPL12, SHB, ZEB1, EFNA1, RPS18, SLC6A6, TAF1D, GAMT, GNL3, COPG2, TBC1D4, GPR176, TUT7, BAG1, MGAM2, DHX9, DNM1, TBCK,
BBS1, LIMCH1, RPS24, ZNF469, PCOLCE, CDH2, GORAB, TLCD1, CDK18, DGKD, HM13, NSRP1, DENND11, IFRD2, HINFP, ASNS, SIK2, ZNG1B, TIMELESS, RNF207, BICRAL, CCDC125, VPS11, FNBP4, RHBDD3,
PRDM11, ZNF76, YARS1, UBE3C, COL16A1, BMAL2, ASXL1, GPR153, GALT, AARS2, JHY, CD163L1, PRCD, IPO5, WRNIP1, ICE2, ADIPOR2, FOXO3, NAIP, MRPL51, LETMD1, DNPH1, DBNDD1, PRDM15, ARFRP1,
EPRS1, KIAA1217, OGA, PRR3, MAL2, COLGALT1, NSD1, TMEM231, GPRC5A, PDIA4, ADAMTS15, KLF5, AZGP1, TAF4B, SLC13A3, ZDHHC2, FKBP4, GJA3, CD55, PSME4, ZBTB44, NECAB3, C22orf23, ERCC6L2, PHKA2,
CCNB1IP1, LRRC37A2, R3HDM4, PLXNB1, SRPRA, ICA1, TGIF2, PARP12, MCEE, TEP1, UBTF, WHAMM, TRPC4AP, TUBB2B, IRF1, NKIRAS2, MDH2, RPL4, MED12, FBL, AJUBA, SUMF2, SH3KBP1, RAB11FIP4, DRG2,
EPB41L1, HERC2, NBPF12, FGFR3, THOC2, OGT, DMTF1, PYCR1, BCKDHA, VIPAS39, TTC19, CLIP4, TP53, NSMF, USP42, DCAF12, JUN, VIRMA, BLMH, SFXN4, CENATAC, SFXN5, SIK3, FSCN1, EIF2B5,
GPX4, CHLSN, CCT8, CREBL2, DDIT4, RBM33, LRRC37B, TRMT10B, CAPRIN2, DPP8, TRAPPC6A, INO80, GATD3, WRN, CAV1, POLA1, DDX11, HACD2, FBXO17, TRIB1, EPHX2, TSR2, UBFD1, STC2, KLC4,
PTPRZ1, RRAGB, TBC1D8, DRP2, LOXL2, UNC119B, COL9A3, PTK2, TMEM43, CCDC191, ARHGAP22, DPY19L2, PLAA, RPUSD4, SDK1, PCNT, LTBR, DDX39B, TGFBI, FOXRED1, TRAPPC11, ORC5, POU6F1, PDGFB, CCDC77,
TMEM260, RB1CC1, JPH1, ACOD1, KCNN3, SLTM, RABGGTB, PMPCB, GON4L, SMG7, TASP1, CHD4, CNTLN, CLU, EMC9, TXNRD1, CRACR2A, DDR1, MICALL1, ITFG2, INSIG1, RASSF1, PDCD2L, PILRB, GPC2,
PAPSS1, VARS1, MOK, PLCE1, PSMB9, SH3PXD2A, EPHB4, GGT7, VPS52, NOP2, MCM3AP, UBA7, OPN3, MAGEC2, SLC35H1, GPC6, HBP1, SCG5, SLC38A1, HIP1, DGKA, SDC4, DRD2, ANAPC16, BACE1,
RXRA, TCERG1, SEMA3C, NT5M, DCAF10, BCAT1, CORIN, CLCN2, TTC13, COQ4, IFT122, JUP, NLE1, MTG1, PLXNB2, MTERF3, TSTD2, PYGB, SETD6, USP13, MRRF, TBL2, DNTTIP1, MAPK12, ZCCHC7,
GFPT2, UNC5C, TOP1MT, SMARCD3, ZNF862, ARRDC3, SRFBP1, POFUT2, AHI1, SV2A, ATF4, TBX3, PSPC1, FKBP5, RINT1, FAM149B1, RICTOR, PTPRA, TUBGCP4, TMTC2, COPS5, KREMEN1, HLA-DRB3, NKAPD1, MSN,
NIPAL3, CD74, PUS7, BCL9L, ABCC2, HR, NLRX1, NR1D1, KRABD3, IGFBP6, R3HDM2, CLCF1, PHYKPL, ANKS1A, TTC12, DXO, AZIN2, KIAA1755, ADAP1, CRCP, MYO1E, ST20-MTHFS, SLC35D2, NBPF15, SLC6A9,
PROC, ARSD, MYEOV, SAMD11, IPO8, MCM7, DDIT3, TFR2, NEURL4, LRSAM1, ZFAND2A, SRRT, GBA2, PHLDB1, S100A13, SORBS3, RNF157, SCNN1D, DFFA, MYRF, TOMM34, PLEKHG5, TTLL10, SMURF1, SYNM,
INPP5B, USP28, SLC35F1, USP5, PPM1E, SNX5, KLHDC3, DNHD1, CCDC74A, SREBF1, CSGALNACT1, PRKRIP1, CYB561, B3GNT7, HEG1, NPIPB5, CCDC9B, FYRD1, SLC5A3, PREX1, TRIM56, TSKU, FBXW8, TERT, MTSS2,
PKP3, TPST2, LUC7L2, KMT2C, IFRD1, ERMARD, EPHB3, ADARB1, P3H3, KATNIP, PLAT, NLRP4, NVL, NDUFAF5, SRSF4, MLF2, L3MBTL2, MRE11, MUSK, FMNL3, SRSF3, FLT1, UGGT2, TRERF1, PITPNM1,
PYROXD1, PCYT1A, NOM1, EVC, SNRPA1, ACSS1, B4GALT1, ANKMY1, BTN3A1, ALDH1L2, RBCK1, PMS1, CCNL1, OBSL1, HTR7, RIN2, ST13, TAMM41, PPP2R3B, CTHRC1, ESYT2, TCEA3, PSPH, P3H1, ERBB2,
FOXC1, DDX10, SERPINA5, RPS14, OSBPL10, ZC3H7B, MPP3, SLC48A1, PUM1, TMEM183A, STOML2, LTBP3, EIF2AK1, ST7L, SLC22A4, H6PD, PSMB8, BOD1, KRT8, MGAT4B, ZPR1, CCDC18, TKFC, ELP3, NPIPA9,
CLCN6, TRAF1, NINL, ATP1B1, GIT1, SEL1L3, ASIC3, EIF4A2, EIF3L, CCDC136, ETV6, PHETA2, KLHL17, SCRN1, LRP6, FBXO41, NOP58, B3GALNT2, LRIG3, AFAP1, PLD2, MIURF, COL7A1, ATAD3B, THADA,
SOX5, LMCD1, SMOX, SELENOH, CKB, SETDB1, MYL6B, MRPS35, LOXL3, TSC22D3, SERPINB1, ICAM5, HUWE1, GNG4, RCOR3, NEIL3, TAF2, RHPN1, DSPP, AFDN, DHRS3, DIS3, ZNF517, TRPM7, ALDH3B1,
AGAP3, CCDC142, IMPACT, OPRD1, EPHA2, RARG, OLIG2, HOMER2, ABCC3, CREBZF, DHX34, AGTPBP1, AMPD2, GPANK1, SEC14L3, HOXB2, TTLL4, PIM3, TRIM24, MCCC1, MMAB, PITPNM2, NT5C, TMPRSS5, BCLAF1,
NPIPB12, PKD1, COQ8A, IFT172, MYH3, BAZ1B, LRRC73, MDN1, AGAP9, RAC2, AGPAT4, CACNA2D4, SULF2, FRMD3, NDUFAF6, PDRG1, RAPH1, ID1, ZIC2, EGF, SRD5A1, CHST1, NGLY1, XRN1, ACTR1B,
ZFAT, EMILIN1, GAA, PTCD3, COMT, SRBD1, TSPAN5, TTC3, ACAD10, ODR4, THBS3, BIN1, C8orf33, YBEY, RBM4, GATAD1, DNAJB6, SYNPO, MYCBP2, TFPI, NUP214, ABCA13, HNRNPH3, FBXW4, GPAT3,
SLC9A5, B4GALNT3, PRPF38B, TRIB3, ZNF202, PTGES, LTBP4, NCOR2, HNRNPA2B1, COL6A1, ATP9B, B4GALT2, ARSJ, PODXL, XRN2, PCSK6, SETD2, RUNX2, DMTN, PRSS23, POLR3D, CNTNAP3, PIP5K1C, TMC7, LAPTM5,
BCAR3, ARF5, SEZ6L2, ATXN1, AATF, STON1, SLC27A4, GBP2, DNM1L, CNOT10, CHD6, PMEPA1, SLC25A6, PPM1M, AP5Z1, CEMIP, AEBP1, KRTAP11-1, DHX35, PIEZO2, ASPH, TYW1, OXSR1, RPS4X, COL11A1,
EIF3B, UAP1, DEAF1, FANCE, CYP27C1, GDF11, MDK, NOP14, IRAK1, CABIN1, SPSB2, PIGG, GCLC, RGS16, NT5C2, ZNF276, DNTTIP2, FBN1, CDC25B, PDLIM7, FAM24B, BMF, NNT, WDR4, CDKN2B,
TMEM47, RUSF1, ABCB6, ZNF335, CRISPLD2, SLC4A3, NFIX, HHEX, KIAA0753, ESPN, PTPRK, PTMS, BMP1, LARS1, EFNB2, SEMA6B, ZNG1E, USP39, AXL, RRP1B, UPK3BL1, SARM1, C15orf40, ACOT8, PCSK7,
ARMH3, KANSL3, CMTM8, TNPO3, SLC33A2, MMS19, SYBU, SH3BP2, TIMCC, ALDH3A2, ST6GALNAC6, RRP7A, TSC22D1, GLI2, MTO1, FADS2, DEPDC5, PARD3, RPLP1, DLG1, SLC43A2, EMG1, TARS3, YDJC, EEF1AKMT3,
HECW1, SELPLG, ANKS3, GFUS, PSMG3, NBPF4, MRM1, CSE1L, NAA16, MAP1B, LRRC61, ZNF282, STX1A, TMEM42, MADD, RBM20, POLR3C, PTCD1, PNPLA3, HOOK2, EIF3A, RACK1, MRPS18B, RHBDD2, FAM193B,
FBXO38, STAC, MRPS27, NEK8, PRSS12, RPL13A, UBR2, PMAIP1, RPS6, STPG1, PDE4A, ZW10, ZRANB3, DPAGT1, VPS8, CNNM3, SFPQ, LRP5, FCSK, CPLANE1, RPL37, CENPV, BAZ2A, SPG11, ATXN7L2,
ALKBH8, MTHFD1L, NACA, SLC36A4, NRP1, KCNG1, SLC9A7, RANGAP1, NT5C3A, CCNT1, PRMT2, TMEM8B, CPNE1, FGFRL1, LPIN1, ARHGEF28, FKBP11, NOXA1, RASIP1, MAP3K14, SHMT2, CHD1L, SEMA6C, RUFY1, NOL3,
SEMA7A, SOAT1, SMG5, RGPD1, COL5A1, GCFC2, LBHD1, TRMT13, HLA-DMB, SPTBN2, FLOT2, NOTCH2NLC, BRD4, NBPF14, ATIC, ACAD11, OSBPL3, WNK1, SMG6, PDXK, ACP6, PRDX1, ITPR3, GUSB, DLK2,
SPRYD3, AK8, XPOT, SH3BGRL, SHROOM1, DNAJC2, PI4KA, PDCD11, POGLUT3, XPNPEP3, SARNP, TPM2, ADPRM, ST6GAL1, CACNB1, TRMT44, INTS13, WASHC5, CEP295, TATDN1, RNF13, ABHD4, EIF3D, TMEM222, TNK2,
SERPINE1, IGF2BP3, NEK9, ZNF521, ATM, MSH5, UTY, SKIL, CDKN2AIP, ULK2, TRIM25, TRAM2, NCBP2, RBM6, SIRT5, EIF3C, IFFO1, RPAP3, SF1, MAN2A2, CLDN15, RXYLT1, ITGA2, TRIM16, XPO6,
INPP5J

Down-regulated or lower (1598):
AAK1, AASS, ABCA5, ABCB5, ABCD1, ABHD10, ABHD2, ABHD6, ABL2, ABR, ABRACL, ACAA2, ACBD3, ACD, ACOT2, ACOT7, ACP5, ACTN1, ACTR10, ACTR2, ACVR1, ACYP1, ADAM10, ADAM11, ADAM23

Gene list: GSE213588 8 V 13 TRAMETINIB HUMAN
Study: GSE213588
